Organism: Homo sapiens
Source: Harmonizome dataset Tahoe Therapeutics Tahoe 100M Perturbation Atlas
Set type: drug perturbation
Association: gene-drug perturbation associations by differential expression of gene following drug perturbation
Measurement: gene expression by RNA-seq

Increased expression (100):
- GAPDH (glyceraldehyde-3-phosphate dehydrogenase)
- IGFBP3 (insulin like growth factor binding protein 3)
- FNDC3B (fibronectin type III domain containing 3B)
- PHLDB2 (pleckstrin homology like domain family B member 2)
- ERO1A (endoplasmic reticulum oxidoreductase 1 alpha)
- BASP1 (brain abundant membrane attached signal protein 1)
- DNER (delta/notch like EGF repeat containing)
- PALM2AKAP2 (PALM2 and AKAP2 fusion)
- VIM (vimentin)
- LDHA (lactate dehydrogenase A)
- MAP3K20 (mitogen-activated protein kinase kinase kinase 20)
- IMMP2L (inner mitochondrial membrane peptidase subunit 2)
- FTH1 (ferritin heavy chain 1)
- NAMPT (nicotinamide phosphoribosyltransferase)
- UACA (uveal autoantigen with coiled-coil domains and ankyrin repeats)
- ITGA2 (integrin subunit alpha 2)
- OSMR (oncostatin M receptor)
- ZMYND8 (zinc finger MYND-type containing 8)
- PDE8A (phosphodiesterase 8A)
- NF1 (neurofibromin 1)
- ABL1 (ABL proto-oncogene 1, non-receptor tyrosine kinase)
- BPTF (bromodomain PHD finger transcription factor)
- FMN1 (formin 1)
- SEMA3C (semaphorin 3C)
- PITPNC1 (phosphatidylinositol transfer protein cytoplasmic 1)
- GBE1 (1,4-alpha-glucan branching enzyme 1)
- MED13 (mediator complex subunit 13)
- MAP3K5 (mitogen-activated protein kinase kinase kinase 5)
- PBX3 (PBX homeobox 3)
- DGKD (diacylglycerol kinase delta)
- DERA (deoxyribose-phosphate aldolase)
- DSCAM (DS cell adhesion molecule)
- MBNL1 (muscleblind like splicing regulator 1)
- SVIL (supervillin)
- FLNB (filamin B)
- PLOD2 (procollagen-lysine,2-oxoglutarate 5-dioxygenase 2)
- CRIM1 (cysteine rich transmembrane BMP regulator 1)
- ARHGEF28 (Rho guanine nucleotide exchange factor 28)
- VMP1 (vacuole membrane protein 1)
- ASAP1 (ArfGAP with SH3 domain, ankyrin repeat and PH domain 1)
- CUL5 (cullin 5)
- ANKRD11 (ankyrin repeat domain 11)
- ZNF292 (zinc finger protein 292)
- IL1RAP (interleukin 1 receptor accessory protein)
- EPAS1 (endothelial PAS domain protein 1)
- ZFAND3 (zinc finger AN1-type containing 3)
- ATP2B1 (ATPase plasma membrane Ca2+ transporting 1)
- ERRFI1 (ERBB receptor feedback inhibitor 1)
- ZBTB20 (zinc finger and BTB domain containing 20)
- LOC112694756 (uncharaterized LOC112694756)
- CCDC91 (coiled-coil domain containing 91)
- PCNX4 (pecanex 4)
- ATP13A3 (ATPase 13A3)
- UGCG (UDP-glucose ceramide glucosyltransferase)
- EGFR (epidermal growth factor receptor)
- JMJD1C (jumonji domain containing 1C)
- CD44 (CD44 molecule (IN blood group))
- WWTR1 (WW domain containing transcription regulator 1)
- ANKHD1 (ankyrin repeat and KH domain containing 1)
- BRAF (B-Raf proto-oncogene, serine/threonine kinase)
- SAMD4A (sterile alpha motif domain containing 4A)
- IGF2 (insulin like growth factor 2)
- FMNL2 (formin like 2)
- NEDD4 (NEDD4 E3 ubiquitin protein ligase)
- RBPJ (recombination signal binding protein for immunoglobulin kappa J region)
- H3-3B (H3.3 histone B)
- RIN2 (Ras and Rab interactor 2)
- ASPH (aspartate beta-hydroxylase)
- IFIT2 (interferon induced protein with tetratricopeptide repeats 2)
- EFNA5 (ephrin A5)
- ETV6 (ETS variant transcription factor 6)
- DOCK4 (dedicator of cytokinesis 4)
- PABPC1 (poly(A) binding protein cytoplasmic 1)
- NCEH1 (neutral cholesterol ester hydrolase 1)
- AKAP13 (A-kinase anchoring protein 13)
- TGFBR2 (transforming growth factor beta receptor 2)
- THSD4 (thrombospondin type 1 domain containing 4)
- NIBAN2 (niban apoptosis regulator 2)
- NSD1 (nuclear receptor binding SET domain protein 1)
- EIF1 (eukaryotic translation initiation factor 1)
- TAOK3 (TAO kinase 3)
- DPYD (dihydropyrimidine dehydrogenase)
- TXNIP (thioredoxin interacting protein)
- SH3KBP1 (SH3 domain containing kinase binding protein 1)
- PHF14 (PHD finger protein 14)
- ERC2 (ELKS/RAB6-interacting/CAST family member 2)
- ANO6 (anoctamin 6)
- ITCH (itchy E3 ubiquitin protein ligase)
- SASH1 (SAM and SH3 domain containing 1)
- ARL15 (ARF like GTPase 15)
- BCKDHB (branched chain keto acid dehydrogenase E1 subunit beta)
- CD55 (CD55 molecule (Cromer blood group))
- TRIO (trio Rho guanine nucleotide exchange factor)
- ITSN2 (intersectin 2)
- KDM6A (lysine demethylase 6A)
- NEDD4L (NEDD4 like E3 ubiquitin protein ligase)
- RNF213 (ring finger protein 213)
- MAP2K5 (mitogen-activated protein kinase kinase 5)
- NLRP1 (NLR family pyrin domain containing 1)
- ETS1 (ETS proto-oncogene 1, transcription factor)

Decreased expression (100):
HSP90AA1, TPX2, CENPF, GOLGA4, HSPA5, CKAP2, NAV2, HNRNPA2B1, HSP90B1, TAF1D, NAP1L1, TOP2A, SPAG9, KCNMA1, OGA, LMO7, PTMA, MACF1, NUP58, CALM2, ANKRD37, AP2B1, RPL19, CLTC, CEP57,
RAB1A, RRBP1, HSPA8, GOLT1B, PSMB7, ANLN, RPL36, CANX, PRR11, PPFIA1, RBM39, HSPA9, KIF4A, INTS6, SQSTM1, RBMX, VDAC1, RPL9, RPS2, SPOPL, ASXL1, EIF3B, HJURP, RPL32, FUS,
HSP90AB1, AHNAK, DEK, CCNB1, TJP2, AUH, AURKA, RPL38, NCKAP1, TRIM44, ARHGAP5, ZNF706, WDR45B, DST, CENPE, RPL37A, TRA2A, RPLP1, NRBP1, TPD52, IARS1, RNASE1, CDC5L, HMGA2, RPS29,
EIF4A1, RPS12, KIF23, UBQLN1, CALU, FLNA, PPP6R3, LMNA, DCAF7, ZNF638, RPS25, SPTBN1, CKAP5, RPL31, HNRNPR, DBF4, PMM2, PTPRK, CNOT1, NKTR, LUC7L3, ABCD3, ICAM1, EPB41L2, DIAPH1

Gene set: Brimonidine_SW 1271
Brimonidine perturbation in SW 1271 cell line (Tahoe Therapeutics)
